BRD-K14920963_-666_A375_6.0_h_10.0_um
Homo sapiens, Harmonizome dataset LINCS L1000 CMAP Signatures of Differentially Expressed Genes for Small Molecules

Set type: small molecule perturbation
Association: gene-small molecule associations by differential expression of gene following small molecule perturbation
Measurement: gene expression by L1000 assay

Increased expression (38):
1060P11.3, ABAT, ADAMDEC1, ADM, AFP, ASCL1, ATP8B1, BEX3, CEACAM5, CRABP1, DBT, DLK1, FBXO11, FN1, GPC3, HS2ST1, IKBKE, MAN1A1, MAPK13, MT1F, MT1M, MT1X, NPTX2, PLPP3, PRPS2,
QPRT, RET, RNASE1, SAT1, SCG5, SCNN1A, SELENOP, SOCS1, SOSTDC1, SPINT2, TCF7, TSPYL5, UCHL1

Decreased expression (53):
ACTB, ADAM10, ADAMTS5, AKR1B10, ANAPC5, ANP32A, ARHGDIA, ARPC1A, CALU, CAP2, CD24, CDH2, CNN3, COPA, CXCL1, CYP51A1, DDX3X, ELAVL1, ENO1, EXOC5, EZR, GATM, GTF2I, HLA-DRA, HMGCS1,
HNRNPH1, HSPD1, ID4, IFRD2, KRT7, MCL1, MCM4, MRPS16, PRKDC, PRNP, PTBP1, RHOB, RPS6KA5, RRM1, SCD, SERPINB2, SLC16A1, SLC1A1, SLC4A4, SRSF1, STIP1, SYPL1, TACSTD2, TKT, TMED2,
TMX1, WDR1, YWHAE
